Organism: Homo sapiens
Source: Enrichr library LINCS L1000 Chem Pert Consensus Sigs
Set type: genes differentially expressed after treatment with a drug or compound
Resource: https://maayanlab.cloud/sigcom-lincs/#/Download

Up-regulated or higher (239):
HLA-DQA1, CCNB1IP1, NSUN5, TMEM140, CDK5RAP3, TFPI2, BTG1, FOXO3, POFUT2, AKAP9, TSC1, OSBPL1A, KLF7, GPR37, TBC1D15, TXNL4B, MGLL, ITPR3, RBM5, KDM5D, WSB1, KDM3A, OGA, KLHL24, PIK3IP1,
ANKZF1, ABCA5, SWAP70, RSRP1, KLHL21, ZNF451, PARP6, CCDC93, ATG14, ZFP36, AMIGO2, SLC75A1, GOLGA8A, DNAJB2, MXI1, SEMA3C, AZU1, PLAAT3, FBXW4, PARP8, RABGGTB, EFL1, RPL14, KHDC4, GNLY,
CDK7, ANKRD10, UCKL1, FNBP4, ATP8B1, DMTF1, PERP, GADD45B, RASSF1, HNRNPA1, AGAP1, DHRS3, S100P, HOOK2, FBXW12, PGGHG, CLK4, DEPP1, NEU1, ATF4, MLPH, SLC35E2B, MYC, BRD2, RRAGD,
COL9A3, SPSB3, GCC2, TOM1L1, CDC25B, ZNF266, CNPPD1, PILRB, AMDHD2, SLC35F2, ARFGEF2, BRD8, STAT6, FAM193B, ELANE, KYNU, OSER1, SRPX, TSC22D3, FXR1, PLIN2, WASHC4, NPIPB3, CBLB, PRG2,
AHNAK2, RSRC2, AP5Z1, CAPN3, NKTR, ERBB3, ZSWIM8, RALGDS, CHKB, HMGA1, MET, SPATA20, IER3, SRSF11, EIF4A2, COL9A2, PNRC1, CXCL8, TFPI, EZH1, VEGFA, ABCC3, DDIT3, CSGALNACT1, OFD1,
UPF3A, SPG11, WDR45, TBC1D8, MGAT4B, USP3, IGBP1, TTC17, CCNL2, SPAG9, CDKN1C, CDK19, KLF6, ZNF277, GSAP, GATAD1, NDRG1, RND3, CTSA, PRKRIP1, ABCA1, SLC38A1, HNRNPDL, DUSP6, LGALS3,
CAPRIN2, IRS2, OSBPL10, SAT1, KDM5A, HBP1, NUPR1, TUT7, WIPI2, PSPC1, EFNA1, BAG6, GBP2, SCYL3, NPC1, WIPI1, PPP1R15A, EEF2, VNN1, HSD17B11, FAXDC2, IGF2BP3, BHLHE41, HAUS2, MYO6,
RRAGC, UBR4, SLC6A15, ZNF160, MYH11, TSPO, NOP53, SLC16A6, UAP1L1, PIK3C3, NBPF10, DDX42, KLF5, RPL10, RASGRP1, DDX11, CCNL1, DUSP4, KCNN4, GUSB, HGS, RPL36, SQSTM1, EXOC1, RGL2,
IFRD1, TMEM63A, CCNG2, EPS8L2, PHIP, MMS19, GPATCH8, SETD4, MARCKS, RETREG2, PLPP2, SKAP2, BPI, EIF4B, ADM, GOLGB1, ARID4B, NPIPA1, GADD45A, NOTCH2NLA, ALG13, VAT1, CLEC2B, CHI3L1, HSPBAP1,
RBM39, STX1A, PPFIBP2, VPS13C, RIOK3, CLC, MYRF, VPS8, LETMD1, EIF3D, CD55, ANKRD11, EIF5, BAG1

Down-regulated or lower (249):
SEPHS1, EBP, RNF128, CD9, CDC7, MCM10, CEACAM7, PRDX2, HSPA14, ELK3, PCCB, SDC2, KDELR2, NMU, CSRP2, VSNL1, SACS, TUBB6, SFN, TYMS, MFAP4, PLAC8, MSMO1, RRM2, RFC3,
ARL3, GINS1, EMP2, TK1, GGH, DDX3X, FGFBP1, TIGAR, PSAT1, KANK2, RPP38, RCN2, BST2, PPP1R3C, DSCC1, FOLR1, GTF2A2, APOO, MED21, CALML3, MOCS2, GJA1, CCDC47, MSRB2, PHGDH,
CYB5A, NAT1, DUOX2, NXT1, ID1, FCHSD2, ADI1, GSTM3, DAG1, CCNE2, DCXR, TMEM97, SPRR3, CBR1, SKP2, MYH10, HCCS, SMCO4, S100A8, LAMP3, SORD, PEA15, PNP, TIMM8B, SMAD1,
BAG2, JAG1, TMT1A, DTL, ACOT7, HHEX, ETS2, PRPS1, ALDOC, ADO, TMEM33, MAK16, ARHGEF40, AGT, RANBP1, ELAVL1, FABP5, LAGE3, NCAM1, ALDH3A2, GCLM, INPP5A, MLLT11, DESI2, SPRR1B,
DHCR7, MEIS2, CYP4B1, MYCBP, PARP1, TIMM17A, LEPROTL1, IDH1, CTSC, TAF9B, MCM3, PCLAF, LMO2, FASTKD5, SALL2, CDC25A, CD93, BEX4, B4GAT1, LGALS3BP, KRT5, ATP6V0E2, HS3ST1, NME4, OLFM4,
ZBTB18, IFIT5, SLC30A1, MSH6, ADAM9, TSPAN13, S100A9, CLP1, HPRT1, PCP4, SLC31A1, PRKAR2B, USP46, LSM1, MGAT2, PIK3R3, ABCD3, THAP12, GINS2, CSTF2T, CPE, SLC25A44, LCMT2, SUB1, BCHE,
ACKR3, HAT1, SPRR1A, LBR, BAG3, GSTA1, POLR3K, CXCL10, COL15A1, TYW2, CLCA4, CSTA, ACAT2, TMEM14A, FGL2, RIDA, CDC6, CBFB, STMN1, GASK1B, UBE2N, STXBP6, PRDX4, CD74, MAGOH,
FADS2, KRT6A, SDF2L1, RRS1, PFN2, CA2, KRT13, ISG15, VRK1, EHD4, MMP10, LMNB1, DNAJB1, ID3, CCND3, ANOS1, PI3, NDUFS6, PITX1, PLS1, HSPA1A, DCTN6, IDI1, JCHAIN, SAR1B,
PPIC, HIC2, DYNLT1, SCP2, DDIT4, FEN1, TMEM50B, CYCS, TMEM109, LY6D, SNRPG, MYBL2, IFIT1, PSMD10, CCND1, SAMHD1, NREP, ECI2, DUSP7, PBK, RBP1, SKP1, ICMT, ABAT, CLU,
CNN3, SLC61A1, EPHX1, NDUFAB1, CETN2, COPS4, HBB, KIAA0232, LAPTM4B, ANKRD46, PIR, KRT6B, SQLE, G3BP1, S100A2, LEF1, MATN2, ANP32A, FDFT1, DHCR24, EIF5A, GPX2, HMGCS1, BEX3

Gene list: Torin-2
